Organism: Homo sapiens
Source: Harmonizome dataset Tahoe Therapeutics Tahoe 100M Perturbation Atlas
Set type: drug perturbation
Association: gene-drug perturbation associations by differential expression of gene following drug perturbation
Measurement: gene expression by RNA-seq

Increased expression (100):
HSP90AA1 TOP2A GOLGA4 HSP90AB1 NAMPT NPM1 ZNF292 CENPF TAF1D FXR1 CKAP5 TXNRD1 ANLN CENPE SET HSPA5 YAP1 HNRNPA2B1 SLC2A3 DDX46 ADAM17 HELZ ACBD3 HSPA8 KIF5B
SGO2 CKAP2 ECT2 TPX2 MSN HNRNPA1 HSP90B1 MIS18BP1 SEC24A LCORL MACF1 HMGB2 COG6 NUP153 COPA MORF4L2 SMC4 NUP58 COG5 HMMR HNRNPU EIF4G2 CALM2 SNX14 AKAP9
ASPM TBC1D23 MATR3 TOP2B SPTBN1 WAC HSPA9 BCLAF1 NCAPD2 MYH9 SYNCRIP HILPDA CCNL1 STAT1 NR1D2 DLGAP5 KMT2E PRPF8 TFG LUC7L3 MKI67 CRIM1 CHD1 ANXA1 EPRS1
CTNNA1 BTAF1 GPBP1 FANCI PDPK1 STK38 ARFGEF1 TRAM1 HSPD1 DTNA TTC1 CBFA2T2 PPIL4 LSM14A CEP250 WDR26 PNN LUC7L2 HP1BP3 EIF4B CHMP4B DIAPH3 ARRDC3 YWHAG ANKIB1

Decreased expression (100):
- GAPDH (glyceraldehyde-3-phosphate dehydrogenase)
- VIM (vimentin)
- TMSB10 (thymosin beta 10)
- TPT1 (tumor protein, translationally-controlled 1)
- PTMA (prothymosin alpha)
- PRKCA (protein kinase C alpha)
- HMGA2 (high mobility group AT-hook 2)
- FNDC3B (fibronectin type III domain containing 3B)
- IGF2 (insulin like growth factor 2)
- CD44 (CD44 molecule (IN blood group))
- SH3KBP1 (SH3 domain containing kinase binding protein 1)
- RPL35A (ribosomal protein L35a)
- GNAS (GNAS complex locus)
- SDC4 (syndecan 4)
- ZC3HAV1 (zinc finger CCCH-type containing, antiviral 1)
- RPLP1 (ribosomal protein lateral stalk subunit P1)
- ZSWIM6 (zinc finger SWIM-type containing 6)
- SERPINE2 (serpin family E member 2)
- PRSS23 (serine protease 23)
- PHLDB2 (pleckstrin homology like domain family B member 2)
- OSMR (oncostatin M receptor)
- ANGPTL4 (angiopoietin like 4)
- ZBTB20 (zinc finger and BTB domain containing 20)
- PALM2AKAP2 (PALM2 and AKAP2 fusion)
- SLC38A2 (solute carrier family 38 member 2)
- MTHFD1L (methylenetetrahydrofolate dehydrogenase (NADP+ dependent) 1 like)
- SLC25A37 (solute carrier family 25 member 37)
- LDHA (lactate dehydrogenase A)
- PLOD2 (procollagen-lysine,2-oxoglutarate 5-dioxygenase 2)
- ATXN1 (ataxin 1)
- RAI14 (retinoic acid induced 14)
- RIGI (RNA sensor RIG-I)
- VCL (vinculin)
- PTK2 (protein tyrosine kinase 2)
- ENO2 (enolase 2)
- BICD1 (BICD cargo adaptor 1)
- RPS13 (ribosomal protein S13)
- HLA-B (major histocompatibility complex, class I, B)
- DPYD (dihydropyrimidine dehydrogenase)
- IMMP2L (inner mitochondrial membrane peptidase subunit 2)
- EGR1 (early growth response 1)
- FMNL2 (formin like 2)
- NDRG1 (N-myc downstream regulated 1)
- SMYD3 (SET and MYND domain containing 3)
- LRRFIP1 (LRR binding FLII interacting protein 1)
- FLNB (filamin B)
- N4BP2L2 (NEDD4 binding protein 2 like 2)
- PMEPA1 (prostate transmembrane protein, androgen induced 1)
- S100A10 (S100 calcium binding protein A10)
- BMPR2 (bone morphogenetic protein receptor type 2)
- SVIL (supervillin)
- CD55 (CD55 molecule (Cromer blood group))
- PKM (pyruvate kinase M1/2)
- ITGA2 (integrin subunit alpha 2)
- TANC2 (tetratricopeptide repeat, ankyrin repeat and coiled-coil containing 2)
- SERPINE1 (serpin family E member 1)
- RPL15 (ribosomal protein L15)
- PITPNC1 (phosphatidylinositol transfer protein cytoplasmic 1)
- CAVIN1 (caveolae associated protein 1)
- MYO9B (myosin IXB)
- TIMP1 (TIMP metallopeptidase inhibitor 1)
- B2M (beta-2-microglobulin)
- H3-3B (H3.3 histone B)
- MAP1B (microtubule associated protein 1B)
- CALM1 (calmodulin 1)
- IER3 (immediate early response 3)
- BASP1 (brain abundant membrane attached signal protein 1)
- RALY (RALY heterogeneous nuclear ribonucleoprotein)
- MARCKS (myristoylated alanine rich protein kinase C substrate)
- ACTG1 (actin gamma 1)
- FNDC3A (fibronectin type III domain containing 3A)
- INTS6 (integrator complex subunit 6)
- FMN1 (formin 1)
- IFITM3 (interferon induced transmembrane protein 3)
- KCNMA1 (potassium calcium-activated channel subfamily M alpha 1)
- ZNF609 (zinc finger protein 609)
- S100A9 (S100 calcium binding protein A9)
- TM4SF1 (transmembrane 4 L six family member 1)
- NCEH1 (neutral cholesterol ester hydrolase 1)
- RNF213 (ring finger protein 213)
- RANBP17 (RAN binding protein 17)
- DST (dystonin)
- POTEF (POTE ankyrin domain family member F)
- BRIP1 (BRCA1 interacting DNA helicase 1)
- DENND5B (DENN domain containing 5B)
- RABGAP1L (RAB GTPase activating protein 1 like)
- TBC1D8 (TBC1 domain family member 8)
- RPL37 (ribosomal protein L37)
- NALCN (sodium leak channel, non-selective)
- HLA-A (major histocompatibility complex, class I, A)
- PCED1B (PC-esterase domain containing 1B)
- AKAP13 (A-kinase anchoring protein 13)
- HMGA1 (high mobility group AT-hook 1)
- AHNAK (AHNAK nucleoprotein)
- SEMA4B (semaphorin 4B)
- NT5E (5'-nucleotidase ecto)
- MT2A (metallothionein 2A)
- AKAP12 (A-kinase anchoring protein 12)
- GBE1 (1,4-alpha-glucan branching enzyme 1)
- FBXL7 (F-box and leucine rich repeat protein 7)

Set: Rosiglitazone_SW 1271
Rosiglitazone perturbation in SW 1271 cell line (Tahoe Therapeutics)
